Organism: Rattus norvegicus
Source: Enrichr library DrugMatrix
Set type: genes differentially expressed in rat or human cells and tissues after a compound
Resource: https://ntp.niehs.nih.gov/drugmatrix/

Up-regulated or higher (367):
Acaa2, Acadl, Actl6a, Adi1, Auh, Akr1b1, Akr7a3, Alcam, Aldh3a2, Ankrd13c, Anxa1, Apcs, Apoa1, Apoo, Arf4, Arl6, Arl6ip5, Atp5f1c, Atp5mc1, Atp5mf, Atp5pb, Atp5po, Atp6v0b, Atp6v0e2, Atp6v1f,
Atraid, B3galnt1, Babam2, Bbs2, Bckdhb, Bet1, Bola1, Bpnt1, Brk1, Btf3, Bzw1, C1galt1c1, C1h11orf58, C1h11orf98, C5h1orf210, Calm2, Calml4, Cand1, Cbr4, Ccl2, Ccl6, Ccng1, Cct2, Cd48, Cdc42,
Cdc50a, Cdh1, Cdk1, Cdkn1c, Cdo1, Cela1, Cept1, Chchd3, Chmp5, Chordc1, Chrac1, Churc1, Ciao2a, Ciao2b, Cib1, Clns1a, Clpx, Cltrn, Cmbl, Cmpk1, Col4a5, Commd6, Comt, Cops9, Coq3,
Cox14, Cox18, Cox7a2l, Cox7b, Cr1l, Crb3, Cryab, Cstb, Ctnnal1, Cyb5b, Cyp51, Dao, Dcn, Dctpp1, Ddit4l, Ddx27, Decr1, Defb1, Dnaja2, Dnajc15, Dnajc24, Dnajc8, Dnajc9, Dram2, Dstn,
Dusp11, Dusp7, Eif2b4, Eif2s1, Eif2s2, Eif4a1, Eif4e, Emb, Emcn, Ephx2, Erlin1, Ermp1, Fam98a, Farsb, Fbxl5, Fmc1, Fth1, Fundc1, Fxyd2, G0s2, G3bp2, Gadd45gip1, Gatm, Gbe1, Gchfr,
Gdi2, Gemin6, Gnpnat1, Gpx8, Grpel1, Gsta2, Gsta3, Gstp1, H1f0, Hao2, Haus4, Hbs1l, Hddc2, Hdip1, HIAT1, Hif1a, Higd2a, Hprt1, Hspa5, Hspe1, Ibsp, Immt, Inmt, Irak2, Itm2c,
Itpa, Ivns1abp, Kcna2, Kdelr2, Pnp, Krcc1, Lage3, Lamb1, Lamtor2, Laptm4b, Ldha, Ldhal1, Lmbrd1, LOC302085, LOC494529, LOC690109, Lrpprc, Lrrc42, Ltap1, Luc7l2, Lyplal1, Lyz2, Maged2, Mal2, Marchf6,
Marcks, Mat2b, Mcrip2, Mdh2, Med21, Memo1, Mgmt, Mif, Mmp14, Mpc1, Mrpl15, Mrpl16, Mrpl18, Mrpl28, Mrpl32, Mrpl41, Mrpl43, Mrpl53, Mrpl9, Mrps23, Mrps30, Mrps33, Mrps5, Mrps7, Mtarc2,
Mtx2, Nae1, Nap1l4, Ncbp1, Ndfip1, Ndufa5, Ndufb10, Ndufb11, Ndufb8, Ndufs2, Ndufv2, Nedd8, Nek7, Nfe2l2, Nifk, Nipsnap1, Nme1, Nme2, Nqo1, Nrep, Nsmce1, Pacc1, Pdcd2, Pdcd6ip, Pex39,
Pfdn1, Pfdn5, Pgcka1, Plod2, Plpp2, Pnpt1, Pnrc2, Pole4, Polr2g, Pon2, Pop5, Popdc2, Ppa1, Ppp1ca, Ppp1cb, Ppp1r1a, Ppp1r36, Prdx1, Prdx2, Prp2, Psma2, Psma5, Psma6, Psmb10, Psmb3,
Psmb4, Psmb7, Psmd6, Psme1, Psme2, Psph, Rab11a, Rab5if, Ran, Ranbp9, Rarres2, Rbis, Rbp1, RGD1563521, RGD1564906, RGD1565157, Rhoc, Rpl13a, Rpl23, Rpl32, Rpl35a, Rpl39, Rpl6, Rpp14, Rps10,
Rps11, Rps17, Rps19, Rps20, Rps3a, Rps6, Rps8, Rpsa, Rrm1, S100a16, S100a4, Sar1b, Scoc, Sec11a, Selenof, Selenoh, Selenow, Serp1, Sert1, Skic8, Slc31a2, Slc35b3, Smim26, Smndc1, Snrnp27,
Snrpb, Snrpel1, Snx2, Sod1, Sod2, Sostdc1, Spp1, Spp2, Srsf11, Ssr2, St3gal6, Stmn1, Sub1, Tacr1, Taf11, Tagln, Tagln2, Tarbp2, Tbca, Tceal8, Tceal9, Tfam, Tgoln2, Thap4, Timm10,
Timm21, Timm23, Timm8a1, Tm9sf2, Tmed7, Tmem11, Tmem128, Tmem14c, Tmem223, Tmem256, Tmem50a, Tpd52l2, Tspan12, Tspan8, Txn1, Txndc12, Uba2, Uba3, Ube2e2, Ube2v2, Ubl3, Ugp2, UGT1A6, Umod, Uqcc2,
Uqcrc2, Uqcrh, Urod, Use1, Usp33, Vdac3, Vegfa, Vps29, Washc3, Wdr11, Wls, Yipf1, Yipf5, Ythdf3, Zfand6, Zfp746, Zfx

Down-regulated or lower (233):
Aadat, Abcc4, Abhd14b, Acads, Acox1, Acsl4, Acsm2, Acss2, Acta2, Acy1, Acyp1, Adam15, Add3, Agpat1, Agxt2, Ahcy, Ak3, Akr1a1, Anapc5, Anpep, Ap2m1, Apoe, Arap1, Arhgef18, Aspg,
Atp1b1, Atp5f1a, Atp5f1d, Atp5mc3, Atrnl1, Bag6, Bckdk, Bex3, Bsg, Btbd2, C13h1orf115, Calb1, Camk2n1, Cbs, Cbx6, Ccdc47, Cd63, Cd74, Cd99l2, Cfl1, Cisd3, Cndp1, Cnpy3, Coa5, Copa,
Copb2, Copz1, Cotl1, Crat, Crtap, Cryz, Ctbp1, Ctdsp1, Cubn, Cuta, Cux1-ps1, Cxxc5, Cyb5a, Cyp2e1, Dcxr, Degs1, Dgkg, Dio1, Dpp4, Dpp7, Dus1l, Dusp3, Eci3, Eef2, Egf,
Egln1, Eif4g2, Emc3, Entpd4, Eps8, Espn, Ethe1, Etnk1, Ewsr1, Ezr, Fam120a, Fam20c, Fbp1, Fbxw5, Fhl1, Fmo1, Folr1, Furin, G6pc1, Galnt11, Gclc, Gclm, Ggh, Gipc1, Glb1,
Glul, Glyatl2, Gpx3, Grhpr, Grn, Gstt3, Haao, Herpud1, Hmga2, Hnrnpk, Hspa8, Idh3g, Igfbp3, Igfbp5, Ip6k1, Kdelr1, Khk, Kiaa1191, Klf9, Lactb2, Lamp1, Larp4b, Ldhb, Lhpp, Lrp2,
Lrpap1, Ltbp4, Macrod1, Mbd3, Med25, Mesd, Mgat4b, Mgll, Mgst1, Micos10, Mpp1, Mpst, Mrfap1, Msrb1, Myh9, Nat8f3, Ndrg1, Ndufs7, Nherf1, Nit1, Nlgn2, Nop53, Odc1, Osgin1, Oxa1l,
Pacsin2, Pah, Palm2akap2, Pbld1, Pccb, Pck1, Pecr, Pgk1, Pkig, Plbd2, Plpp3, Pnpla2, Prelid1, Prodh2, Prph, Prpsap2, Prss8, Psmd2, PTHR1, Pttg1ip, Pyroxd2, Rab11fip5, Rab29, Rbm8a, Rbpms2,
Ren, Retsat, Rhot1, Rnf10, RT1-Da, Rtl8a, Samm50, Scnm1, Sdhb, Selenbp1, Selenop, Serping1, Sf3b2, Sgta, Slc17a5, Slc19a1, Slc22a12, Slc22a18, Slc22a2, Slc25a10, Slc25a3, Slc27a2, Slc37a4, Slc3a1, Slc48a1,
Slc4a4, Slc6a18, Slc6a8, Slc7a7, Smpd1, Snx3, Sparc, Spats2, Sptbn1, Src, Srsf5, Stard7, Sypl1, Taldo1, Tff3, Thnsl2, Tln1, Tmem150a, Tmem51, Tns1, Tollip, Tpcn1, Trap1, Trim28, Tsc22d1,
Tst, Uap1l1, Ubr4, Vdac2, Wbp2, Wdr83os, Wsb2, Xylb

Gene set: Cisplatin-2 mg/kg in Saline-Rat-Kidney-1d
